Set: LJP006 SKBR3 24H-WZ-4-145-3.33
Species: Homo sapiens
Database: Enrichr library LINCS L1000 Chem Pert
Set type: genes differentially expressed after treatment with a drug or compound
Resource: https://clue.io/

Up-regulated or higher (102):
ABCC5, ANKRD10, ATP9A, BPIFA1, BTG1, CASP1, CBLB, CD55, CEACAM5, CEACAM6, CES1, CFD, CLDN4, CLIC5, CMAHP, CST3, CTDSP2, CTSL, DDB2, DHX40, DMBT1, DNAJC12, DRAM1, EIF4EBP1, ELF3,
EPHA3, FCGBP, FN1, FOLR1, FOXJ3, FOXO3, GDF15, GLRX, GLUL, GRN, HES1, HLA-DQA1, HNMT, HSPA6, ID2, IDH1, IFI27, IFIT3, IFITM1, INAVA, KDM5B, KLF5, KLHL24, KRT19, LAPTM4B,
LGALS3BP, LOC100272216, LRRFIP1, LXN, LYZ, MAN2B1, MANSC1, MECOM, MEIS1, MGST3, MINDY1, MUC4, MVP, NCK2, NEDD9, OAS1, OBSL1, OLFML3, PCMTD2, PECR, PHLDA1, PLAC8, PLS1, PRAME, PROS1,
RCBTB2, RETREG1, RND3, RTN2, S100A4, S100P, SAT1, SCGB2A1, SCNN1A, SCPEP1, SDC4, SELENOP, SLC38A2, SLC67A1, STK38, TCEAL4, TENT5A, TIMP2, TMPRSS4, TNFSF10, TOX3, TPP1, TRIM2, TRIM22, TSC22D3,
TST, WFDC2

Down-regulated or lower (91):
- TOP2A (DNA topoisomerase II alpha)
- GRIA2 (glutamate ionotropic receptor AMPA type subunit 2)
- CENPA (centromere protein A)
- ODC1 (ornithine decarboxylase 1)
- CDCA3 (cell division cycle associated 3)
- ZWINT (ZW10 interacting kinetochore protein)
- CDC25A (cell division cycle 25A)
- UBE2E3 (ubiquitin conjugating enzyme E2 E3)
- POLD2 (DNA polymerase delta 2, accessory subunit)
- CDCA4 (cell division cycle associated 4)
- MKI67 (marker of proliferation Ki-67)
- EBP (EBP cholestenol delta-isomerase)
- TCL1A (TCL1 family AKT coactivator A)
- AURKB (aurora kinase B)
- FCER1A (Fc epsilon receptor Ia)
- DCXR (dicarbonyl and L-xylulose reductase)
- DLGAP5 (DLG associated protein 5)
- FABP5 (fatty acid binding protein 5)
- PBK (PDZ binding kinase)
- EDNRA (endothelin receptor type A)
- CD36 (CD36 molecule (CD36 blood group))
- SERPINA1 (serpin family A member 1)
- MMD (monocyte to macrophage differentiation associated)
- LBR (lamin B receptor)
- SLC16A1 (solute carrier family 16 member 1)
- BIRC5 (baculoviral IAP repeat containing 5)
- SCGB2A2 (secretoglobin family 2A member 2)
- GUCY1A1 (guanylate cyclase 1 soluble subunit alpha 1)
- WTAP (WT1 associated protein)
- ATAD2 (ATPase family AAA domain containing 2)
- TACC3 (transforming acidic coiled-coil containing protein 3)
- CEP55 (centrosomal protein 55)
- IFRD2 (interferon related developmental regulator 2)
- TUBB4B (tubulin beta 4B class IVb)
- SHCBP1 (SHC binding and spindle associated 1)
- MYBL2 (MYB proto-oncogene like 2)
- CDC42 (cell division cycle 42)
- BUB1 (BUB1 mitotic checkpoint serine/threonine kinase)
- SRM (spermidine synthase)
- NPR3 (natriuretic peptide receptor 3)
- CDKN3 (cyclin dependent kinase inhibitor 3)
- RTN1 (reticulon 1)
- DBF4 (DBF4-CDC7 kinase regulatory subunit)
- CPE (carboxypeptidase E)
- UBE2S (ubiquitin conjugating enzyme E2 S)
- KIF18B (kinesin family member 18B)
- AKAP12 (A-kinase anchoring protein 12)
- MCM10 (minichromosome maintenance 10 replication initiation factor)
- CDK1 (cyclin dependent kinase 1)
- NEK2 (NIMA related kinase 2)
- CCNF (cyclin F)
- FGFR3 (fibroblast growth factor receptor 3)
- MELK (maternal embryonic leucine zipper kinase)
- PDE10A (phosphodiesterase 10A)
- FRZB (frizzled related protein)
- KIF20A (kinesin family member 20A)
- SIVA1 (SIVA1 apoptosis inducing factor)
- ASPM (assembly factor for spindle microtubules)
- KRT14 (keratin 14)
- MAD2L1 (mitotic arrest deficient 2 like 1)
- MYBL1 (MYB proto-oncogene like 1)
- CCNB2 (cyclin B2)
- CSGALNACT1 (chondroitin sulfate N-acetylgalactosaminyltransferase 1)
- ANP32E (acidic nuclear phosphoprotein 32 family member E)
- DCK (deoxycytidine kinase)
- HIGD1A (HIG1 hypoxia inducible domain family member 1A)
- EGFR (epidermal growth factor receptor)
- RRM2 (ribonucleotide reductase regulatory subunit M2)
- CCL2 (C-C motif chemokine ligand 2)
- FASN (fatty acid synthase)
- RNF167 (ring finger protein 167)
- LTF (lactotransferrin)
- S100A7 (S100 calcium binding protein A7)
- GPX3 (glutathione peroxidase 3)
- CKLF (chemokine like factor)
- POLR2E (RNA polymerase II, I and III subunit E)
- TUBG1 (tubulin gamma 1)
- PLK1 (polo like kinase 1)
- SPC25 (SPC25 component of NDC80 kinetochore complex)
- CKS2 (CDC28 protein kinase regulatory subunit 2)
- SCD (stearoyl-CoA desaturase)
- AKR1B10 (aldo-keto reductase family 1 member B10)
- CCNA2 (cyclin A2)
- CORO1A (coronin 1A)
- NCAPG (non-SMC condensin I complex subunit G)
- HMMR (hyaluronan mediated motility receptor)
- SMC4 (structural maintenance of chromosomes 4)
- ELP5 (elongator acetyltransferase complex subunit 5)
- TUBB2A (tubulin beta 2A class IIa)
- PLN (phospholamban)
- FZD7 (frizzled class receptor 7)
